Bisphenol A-610 mg/kg in Corn Oil-Rat-Bone marrow-3d
Rattus norvegicus, Enrichr library DrugMatrix

Set type: genes differentially expressed in rat or human cells and tissues after a compound
Resource: https://ntp.niehs.nih.gov/drugmatrix/

Up-regulated or higher (312):
Dennd4b, Cic, Prpf39, Cox7a2l, Atp6v1f, Fundc1, Mif, Tpm2, Fancd2, Cln6, Tacr1, Mag, RT1-Da, Tsen34, Ppp2cb, Rps3a, Cdk11bl1, Fam117a, Rassf5, Nup210, Akap17a, Dennd6a, Pum3, Asb6, Col2a1,
Irf7, Cd53, Col9a2, Nup93, Cep85, Spns1, Pan3, Hnrnpm, Tomm22, Atp2b1, Med25, Adra1b, C1qa, Sptlc1, Mgmt, Armc5, Tap1, Sert1, Cdh1, Tlnrd1, Prr13, Rps8, Mrps5, Uqcrh, Tyrobp,
Spp1, Eef1b2, Txnip, Hnrnpk, Pus1, Psme2, Ikzf5, Tnfsf12, Adam15, Pik3cd, Mrps35, Npc2, Ece1, Ucp2, Rpl21, Pts, Ubl3, Cr1l, Sumo3, Fgl2, Vdac2, Cotl1, Acyp1, Ncln, Slc35b2,
Morc3, Mkrn1, LOC100910973, Ctss, Msl2, Lyl1, Ssb, Dync1i2, Atp13a1, Gpnmb, Rfc1, Vim, Mta2, Tnc, Nptxr, Clns1a, Ddx27, Sart3, Folr1, Lsm5, Fbxo9, Calm3, Ndufa5, Hdgfl2, Skap2,
Taf6l, Lamp1, Kmt5c, Flna, Tpt1, Arrb2, Atg12, Itm2c, Hmgb1, Sf3b2, Fbl, Nob1, Cnn2, Amfr, Ccni, Pcolce, Racgap1, Lsp1, Rcor1, Exoc3l4, Maf, Ybx3, Cisd1, Zfand6, Rab24,
Serbp1, Pyroxd2, Son, Sparc, Stk38, Septin1, Cdv3l1, Prmt2ip, Tmcc2, Mtarc2, St3gal5, Yju2b, Cxcl12, Tmem134, Sub1, Pacsin2, Gstp1, C1qbp, Diaph1, Mfn2, Cib1, Hbs1l, Map4k2, Wdr83os, Casp2,
Msl3, Snw1, Lrg1, Copz1, Hrg, Rasa3, Ndufa3, Rpl29, Ptp4a3, Eef1g, Rpl10, Triobp, Haus4, Prr14, Fcna, Nsun2, Hacd2, Gripap1, Ube2f, Kdelr2, Clk3, Lamtor4, Acta2, Atp6v0b, Utp3,
Hypk, Mmp9, C1qb, Papss1, LOC685548, Tcp1, Rsad2, Ybx1, Tram1, Cdc42, Chd3, Lgals1, Zmat2, Atf6b, Cd74, Nufip1, Atp6v1a, Smap2, Lage3, Capg, Armc10, Rpl6, Zfp36l2, Macroh2a1, B3GNT1,
Apoa1, Rpl35a, Jak3, Col1a1, Gpsm3, Lcn2, C17h6orf62-ps1, Ehd1, Dhx38, Farsb, Stat2, Eif3h, Popdc2, Usp5, Hmox1, Lrba, Dapk1, Mgat3, Dhrs1, Stmn1, Atg16l1, Polr2g, Pitpnm1, Msl1, Jchain,
Cd2bp2, Vps51, Scn4a, Rps6, Cdipt, Carhsp1, Btf3, Unc93b1, Ppp3ca, Park7, Hmga2, Polr1h, Baat, Luc7l2, Psmb4, Laptm5, Git2, Saal1, Ube2r2, Hp, Syvn1, Hip1r, Fam120a, Lypla2, Arhgap45,
Prps1, Itpa, Cops4, C1qc, Psmd2, Rps5, Tmem50a, Slc40a1, Baz1b, Pecr, Mgp, Tgfbr1, Acp5, Rapsn, Thada, Nme1, Aif1, Arl2bp, Vps72, Ibsp, Rnps1, Bnip3l, Tmem208, Fam98c, Chordc1,
Kansl2, Erp29, Pilrb2l2, Arrdc1, Fip1l1, LOC312678, Zfp868, Bpgm, Smarcc1, Asic3, Ptpn6, Cnot10, Selenbp1, Mrpl28, Cma1, Chst10, Snrpb, Rpl32, Ankrd10, Rnf10, Fcgrt, Coq7, Dab2ip, Klc1, Glul,
Ube2j2, Ccl6, Slc48a1, Ssc4d, Clec4a3, Phf2, Lyz2, Irf9, Nme2, Psmc1, Arhgef18, Ndufb7

Down-regulated or lower (288):
Zranb3, Alas2, Alox15, Atp1b3, Pnp, Rpl23, Glod5, Nup153, Rpl12, Dhrs11, C18h18orf32, Padi3, Nfe2l2, Apoo, Nfe2, Tk1, Kcna2, Cenpt, Ccdc47, Septin5, Snrnp25, Eif4e2, Ywhah, Dlgap5, Emb,
Kifc1, Mgst1, Fcnb, Ccnt2, Ldha, Tfam, Rpl10a, Rb1, Swi5, Kmt5a, Creg1, Grk2, Trak2, Ypel3, Trim28, Apeh, Atp6v1c1, Psmc2, Bcas2, Lrwd1, Ndufb10, Ca2, Emc6, Eif2s1, Prph,
Snrpel1, Pom121, Sfpq, Cnppd1, Urod, Actl6a, Resf1, Srsf5, Rgr, Srgn, Top1, Txn1, Hnrnpa1, Micos10, Bex3, Ctse, Hk1, Maf1, Wdr1, Dazap1, Sdf2l1, Cnot8, Mgat1, Fhl1, Sdcbp,
Plrg1, Fcgr1a, Tfrc, Cfl1, Atp5mc2, Kat2b, Psma5, H1f0, Psmd6, Rbbp7, Cpeb4, Tubb4b, Nmnat3, Usp38, Eif5b-ps1, Ints14, Arf5, Nedd4l, Cd36, Plac8, Zfx, Acd, Pole4, Hal, Taldo1,
Abi1, Minpp1, LOC682398, Gda, Tmed2, Prkar2a, Gadd45a, Usp32, Dnmt1, Mcm4, Anp32e, Selenof, Smad5, P4hb, S100a9, Grn, Urah, Pbx3, Tmem14c, Lig4, Ube2b, Hspa8, Scarb1, Prdx2, Sec11a,
Psmb7, Akt2, Sec22b, Gemin2, S100a4, Herpud1, Cmpk1, Mpp1, Setd1a, Rps15, Manf, Ciao2a, Ap1s2, Slc6a18, Bsg, Rps19, Hprt1, Pdia3, Ppp1cb, Use1, Asns, Atp5f1d, Ssx2ip, Babam2, Anxa1,
RGD1561181, Atp5mf, Tln1, Nit2, Phospho1, Serp1, Furin, Mmp14, Calm2, Traf3ip3, Manbal, Nxt1, Ubl4a, Rbm8a, Atad2, Hdac1, Uso1, Srd5a3, Cul3, Tprg1l, Mylk2, Serf2, Bckdk, Ppp1cc, Nkg7,
Khk, Rhoc, Prc1, Hmgb2, Nbn, Cox7b, Fmc1, Ldhal1, Cnot9, Ppp1r18, Fam76a, Slpi, Npm1, LOC366772, Cdkn2c, Nudt21, Lbr, Gypc, Hipk1, Auh, Copb2, Uba2, Xpo7, Alad, Lcp1,
Rfc3, Kel, Dek, Tmpo, Atp5mc3, Rack1, Nedd8, Prg2, Mbd3, Slc16a1, Rnaset2, Ifit1, Rexo2, Csrp1, Tspan8, Fgf9, Arl6ip5, Atp5mc1, Ccna2, Tuba1b, Zfp260, Bcl2l13, Vdac3, Tor1aip1, LOC120102456,
Cyb5a, Dstn, Rps10, Gclm, Ptpa, Abcf1, Anapc2, Hmbs, Myh9, Tmed7, Eif5, Rab27a, Pgk1, Cyb561a3, Notch2, Lig1, Ppp1r9b, Raly, Phb2, H2ax, Sar1b, Pabir1, Gsta2, Cox5a, Abtb1,
Brox, Msrb1, Rpsa, Mki67, Kgd4, Ctbp1, Adprs, Gdi2, Bola3, Prdx4, Cox18, Fth1, Psmd3, Inhbe, Trir, Tubb5, Adrb2, Mrps23, Ostf1, Vmp1, Mpst, Ran, Eif4a1, Dnase1l3, Hnrnpf,
Fbxw5, Cd63, Usp7, Etf1, Dnajc3, Abcb10, Ndufb8, Ccng1, Bloc1s2, Cltc, Ppp1ca, Hmgn1, Pnrc2
